Organism: Homo sapiens
Source: Enrichr library LINCS L1000 Chem Pert
Set type: genes differentially expressed after treatment with a drug or compound
Resource: https://clue.io/

Up-regulated or higher (41):
ANKRA2, ANXA11, AP1S1, APEH, APOA1, ARPC2, BCR, BICD2, CAV2, CCND2, CDK17, CDKN1C, CYLD, CYP3A43, DCUN1D4, DDX31, DPF2, EI24, EMC7, ERG, GOSR1, HUNK, HUS1, IFT122, INTS9,
LTBR, MAB21L1, MGRN1, MYBL2, NPRL3, NRL, NUBP2, ODR4, OR7A5, P4HA2, PGGT1B, PPP2R5A, PREPL, PSMB5, VARS1, ZNF443

Down-regulated or lower (32):
- AAK1 (AP2 associated kinase 1)
- ACO2 (aconitase 2)
- ADI1 (acireductone dioxygenase 1)
- AKAP13 (A-kinase anchoring protein 13)
- ARTN (artemin)
- BABAM2 (BRISC and BRCA1 A complex member 2)
- BCAP29 (B cell receptor associated protein 29)
- CACNA1A (calcium voltage-gated channel subunit alpha1 A)
- CCHCR1 (coiled-coil alpha-helical rod protein 1)
- CDCA4 (cell division cycle associated 4)
- CHD5 (chromodomain helicase DNA binding protein 5)
- CHKB (choline kinase beta)
- CLTB (clathrin light chain B)
- COMMD4 (COMM domain containing 4)
- CREB3L1 (cAMP responsive element binding protein 3 like 1)
- CRY2 (cryptochrome circadian regulator 2)
- CUL9 (cullin 9)
- CYP2A7 (cytochrome P450 family 2 subfamily A member 7)
- ESRRA (estrogen related receptor alpha)
- ETF1 (eukaryotic translation termination factor 1)
- ETHE1 (ETHE1 persulfide dioxygenase)
- IPO9 (importin 9)
- MELK (maternal embryonic leucine zipper kinase)
- NALF2 (NALCN channel auxiliary factor 2)
- OGFOD1 (2-oxoglutarate and iron dependent oxygenase domain containing 1)
- PGRMC1 (progesterone receptor membrane component 1)
- PKP3 (plakophilin 3)
- PPP1R17 (protein phosphatase 1 regulatory subunit 17)
- SMYD3 (SET and MYND domain containing 3)
- SNTB2 (syntrophin beta 2)
- SOX11 (SRY-box transcription factor 11)
- SPACA9 (sperm acrosome associated 9)

Set: CPC007 A549 6H-cid 755673-10.0
